CPC006 HA1E 6H-BRD-K60219430-10.0
Homo sapiens, Enrichr library LINCS L1000 Chem Pert

Set type: genes differentially expressed after treatment with a drug or compound
Resource: https://clue.io/

Up-regulated or higher (11):
- BMP7 (bone morphogenetic protein 7)
- BIRC2 (baculoviral IAP repeat containing 2)
- NOTCH1 (notch receptor 1)
- ITGB4 (integrin subunit beta 4)
- HDAC6 (histone deacetylase 6)
- GUF1 (GTP binding elongation factor GUF1)
- CCNA2 (cyclin A2)
- DSG2 (desmoglein 2)
- CA4 (carbonic anhydrase 4)
- XK (X-linked Kx blood group antigen, Kell and VPS13A binding protein)
- BTF3P11 (basic transcription factor 3 pseudogene 11)

Down-regulated or lower (19):
- ANKRA2 (ankyrin repeat family A member 2)
- ASB1 (ankyrin repeat and SOCS box containing 1)
- CACNA1I (calcium voltage-gated channel subunit alpha1 I)
- CDKL5 (cyclin dependent kinase like 5)
- CHD3 (chromodomain helicase DNA binding protein 3)
- CNIH1 (cornichon family member 1)
- DAXX (death domain associated protein)
- DSP (desmoplakin)
- EGFR (epidermal growth factor receptor)
- ELK4 (ETS transcription factor ELK4)
- FAM234B (family with sequence similarity 234 member B)
- GABRR2 (gamma-aminobutyric acid type A receptor subunit rho2)
- HROB (homologous recombination factor with OB-fold)
- ITGB5 (integrin subunit beta 5)
- MYL9 (myosin light chain 9)
- OXCT1 (3-oxoacid CoA-transferase 1)
- RNMT (RNA guanine-7 methyltransferase)
- RPN1 (ribophorin I)
- STAT5B (signal transducer and activator of transcription 5B)
